# Swell1 Lrrc8A Differentiated Myotubes GSE156667 1

Organism: Mus musculus
Source: Enrichr library RNAseq Automatic GEO Signatures Mouse
Set type: genes differentially expressed between conditions of a GEO RNA-seq study

Up-regulated or higher (250):
Ftl1, Cmtm3, Cyp2j6, Vat1, Ss18, Hmga1b, Adh7, Dcaf8l, Tbc1d4, Ca8, Gak, Gnptab, Pgd, Gfra1, Syde1, Psmb10, Pparg, Tagln2, Hmga2, Lrp12, Rrs1, Itgb7, Add2, Alcam, Epb41l1,
Syt7, Retsat, Gclm, Ccnd2, Nqo1, Pgm1, Itgb3, Cers2, Dusp9, Inhba, C1qbp, Lgals3, Vps37b, Mfge8, Lgr4, Ripk1, Pgam1, Arpc5, Mob1a, Mt2, Zfp740, Slc35e3, Chic1, Igfbp2, Esd,
Ywhaq, Nipsnap1, Ccdc137, Plekha5, Hs3st1, Adar, Ptbp1, Jun, Unc119b, Saxo6, B4galnt4, Gria1, Lgr6, Sf3b4, Dusp4, Triobp, Csf2rb, Gdnf, Adgrg6, Hgsnat, Rai14, Pabpc1, Galc, Star, Aprt,
Hspd1, Gm9732, Plin2, Dcbld2, G6pdx, Rab7b, Sco2, Vopp1, Igfbp6, Pag1, Rhov, St6gal1, Smarcd1, Cox8a, ADSS, Sqle, Mgat5, Mrm1, Arhgap22, Lama4, Gpnmb, Anpep, A630076J17Rik, Zwint, Cracd,
Letmd1, Ifi203, Ccdc3, Cdk15, Smyd5, Aldh9a1, Creb5, Plpp2, Myo6, Zc3hav1, Raet1e, Gsta4, Pfas, Hmox1, Pdxk, Slc16a11, Tctn3, Slc16a1, Dctd, Nefl, Slc38a7, Csf2rb2, Mt1, Prkd3, Mgl2,
Pogk, Zfp655, Psd3, Gja1, Samd9l, Atp6v0d2, Phospho1, Fnip2, Vasn, Cadm1, Gm12695, Fam171b, Slc25a39, Zswim7, Myo1b, Ndrg1, Ptma, Uhmk1, Naa12, Txndc12, Meis2, Rarg, Hilpda, Pdgfra, Iqgap1,
Rspo1, Abtb3, Ebf1, Zbtb21, Tbrg4, Gramd1b, Gabarapl1, Ptgr3, Cmtm4, Strbp, Hnrnpa1, Uxs1, Pi4k2b, Slbp, Ero1a, Hhipl1, Pign, Ret, Cdt1, Abcc4, Nxf3, Cttnbp2nl, Krt13, Stard3nl, Fam168b,
Nceh1, Dvl2, Irf2bp2, Ranbp1, Apcdd1, Lonp1, Gpr137b, Rad9a, Gpc6, Gk, Zfas1, Capg, Arl4c, Eps8, Clmp, Rnf149, Met, Itpk1, Srm, Bzw2, Slc16a10, Dusp5, Tmtc4, Tkt, Psap,
Noc2l, Cpe, Tspan15, Got1, Smchd1, Sri, Cdh10, Gdpd1, Abhd12, Sema5a, Rcc2, Cad, Setbp1, Gsta2, Slc6a8, Ermp1, Gm773, Plscr1, Pgrmc1, Pdgfc, Mmp28, Elovl7, Itgb2, Bend6, Tes,
Rhoc, Slc48a1, Coro1c, Wee1, Sfxn1, Steap3, Ppargc1a, Mcm6, Pmm1, Slc1a4, Mysm1, Srxn1, Hmga1, Sinhcaf, Mcc, Gclc, Fnbp1l, Fgfr1, Man1a, Igfbp3, Sox9, Cdr2l, Ifi202b, Slc22a23, Mlkl

Down-regulated or lower (250):
1110002E22Rik, 2900026A02Rik, Ablim1, Acadl, Acsl6, Acta1, Acta2, Actc1, Actn3, Adamts4, Adamts5, Adgrl3, AI464131, Aif1l, Ak1, Akt2, Alpk3, Amotl2, Angpt1, Ank3, Ankrd1, Ankrd23, Anxa11, Aopep, Arl6ip5,
Armcx4, Atp2a1, Atp2a2, Bag1, Bin1, C1qtnf3, Cacnb1, Camk2a, Cand2, Cap2, Casq1, Casq2, Ccdc141, Ccnd3, Cd82, Cdh13, Cdh2, Celf2, Chn1, Chrna1, Chrnb1, Chrng, Ckm, Cobl, Col12a1,
Col4a1, Col4a2, Coq10a, Coq8a, Creld1, Crip2, Dag1, Dapk2, Des, Dlgap4, Dnaja4, Dnajb5, Dnal1, Dusp18, Dusp3, Dysf, Ebp, Egln3, Ehbp1l1, Ehd4, Enah, Enho, Eno3, Erbb2, Erbb3,
F11r, Fam171a2, Fgf11, Fhl1, Fndc1, Foxo6, Fyco1, Fzd2, Gpx3, Grem1, Gys1, H1f2, Hacd1, Hes6, Hif1an, Hip1, Hjv, Hrc, Hspb1, Hspb2, Hspb7, Hspb8, Iffo1, Ift74, Igdcc4,
Igf2, Impdh1, Islr, Ivd, Jam2, Jph1, Jph2, Jsrp1, Junb, Jup, Klhl30, Klhl40, Klhl41, Lama2, Ldb3, Lmod2, Lmod3, Lrp4, Lrrn1, Ltbp2, Mamdc2, Megf10, Mmp15, Msln, Mtss2,
Mxd1, Mybph, Myh3, Myl1, Myl12a, Myl6b, Mylpf, Mymk, Myo10, Myo18a, Myod1, Myog, Myom1, Myom2, Myom3, Nav2, Neb, Nes, Neurl1a, Nexn, Nfic, Nfix, Nid2, Nlrc3, Npnt,
Nrbp2, Obscn, Ogn, Ophn1, Otog, Pacsin3, Pbxip1, Pde4dip, Peg3, Pfkm, Pgam2, Pgm5, Phkb, Pik3cb, Pkia, Pkig, Plaa, Plekhg5, Porcn, Ppfia4, Ppp1r12b, Ppp1r14c, Prkaca, Prkag3, Prss23,
Ptpn21, Ptprd, Ptprk, Pygm, Rap1gap2, Rapsn, Rassf3, Rassf7, Rb1, Rbm24, Rbm38, Rtn2, Ryr1, Ryr3, Sbk2, Sema3d, Sema3e, Sema6a, Sema6c, Sertad4, Sgcg, Sh3pxd2a, Shisa4, Sik1, Slc12a2,
Slc4a3, Smpx, Sorbs1, Sorbs2, Srl, St3gal5, Stk17b, Stom, Styxl2, Sync, Synpo2l, Tbc1d1, Tbx15, Tcap, Tead1, Tef, Thbs1, Tm2d1, Tmem109, Tmem119, Tmem140, Tmem38a, Tmem38b, Tmem64, Tnnc1,
Tnnc2, Tnni1, Tnni2, Tnnt1, Tnnt2, Tnnt3, Tob1, Tpm1, Tpm2, Traf4, Trim55, Trim72, Trp53inp2, Tspan13, Tspan7, Ttc9, Ttn, Ubr3, Unc45b, Usp2, Vcl, Wdr47, Wipi1, Zfp106, Zim1

Study: GSE156667
